CRCGN015_MCF10A.WT.HP_24H:O03
Homo sapiens, Harmonizome dataset Carcinogenome Chemical Perturbation Carcinogenicity Signatures

UnTrt perturbation at 24 h in MCF10A.WT.HP (Carcinogenome)

Set type: small molecule perturbation
Association: gene-small molecule perturbation associations by differential expression of gene following small molecule perturbation
Measurement: gene expression by L1000 assay

Increased expression (43):
- TCEA2 (transcription elongation factor A2)
- MNAT1 (MNAT1 component of CDK activating kinase)
- RRS1 (regulator of ribosome synthesis 1)
- TSEN2 (tRNA splicing endonuclease subunit 2)
- ADAT1 (adenosine deaminase tRNA specific 1)
- HYOU1 (hypoxia up-regulated 1)
- POLE2 (DNA polymerase epsilon 2, accessory subunit)
- TBC1D15 (TBC1 domain family member 15)
- METRN (meteorin, glial cell differentiation regulator)
- KATNBL1 (katanin regulatory subunit B1 like 1)
- KLHL21 (kelch like family member 21)
- HBA1 (hemoglobin subunit alpha 1)
- BCAS2 (BCAS2 pre-mRNA processing factor)
- PRKCQ (protein kinase C theta)
- DPM1 (dolichyl-phosphate mannosyltransferase subunit 1, catalytic)
- TOPBP1 (DNA topoisomerase II binding protein 1)
- PRAF2 (PRA1 domain family member 2)
- TMEM109 (transmembrane protein 109)
- APBA2 (amyloid beta precursor protein binding family A member 2)
- FOS (Fos proto-oncogene, AP-1 transcription factor subunit)
- ZNF84 (zinc finger protein 84)
- ZNF74 (zinc finger protein 74)
- TXNL4B (thioredoxin like 4B)
- BYSL (bystin like)
- LY96 (lymphocyte antigen 96)
- CHAC1 (ChaC glutathione specific gamma-glutamylcyclotransferase 1)
- DNAAF5 (dynein axonemal assembly factor 5)
- TUBGCP4 (tubulin gamma complex component 4)
- PPDPF (pancreatic progenitor cell differentiation and proliferation factor)
- NUP37 (nucleoporin 37)
- TMEM50B (transmembrane protein 50B)
- EEF1E1 (eukaryotic translation elongation factor 1 epsilon 1)
- TMSB15C (thymosin beta 15C)
- RPS6KA5 (ribosomal protein S6 kinase A5)
- ANAPC10 (anaphase promoting complex subunit 10)
- MMP1 (matrix metallopeptidase 1)
- SMYD5 (SMYD family member 5)
- YTHDF1 (YTH N6-methyladenosine RNA binding protein F1)
- NOPCHAP1 (NOP protein chaperone 1)
- HDAC9 (histone deacetylase 9)
- ARMC1 (armadillo repeat containing 1)
- POLR3B (RNA polymerase III subunit B)
- TBC1D31 (TBC1 domain family member 31)

Decreased expression (40):
- BASP1 (brain abundant membrane attached signal protein 1)
- DSG2 (desmoglein 2)
- PUF60 (poly(U) binding splicing factor 60)
- RNF167 (ring finger protein 167)
- UFM1 (ubiquitin fold modifier 1)
- TRAPPC3 (trafficking protein particle complex subunit 3)
- ETFB (electron transfer flavoprotein subunit beta)
- MSN (moesin)
- CD320 (CD320 molecule)
- PUM1 (pumilio RNA binding family member 1)
- ARID4B (AT-rich interaction domain 4B)
- TYR (tyrosinase)
- DDB1 (damage specific DNA binding protein 1)
- NUDT18 (nudix hydrolase 18)
- NFKBIA (NFKB inhibitor alpha)
- CDKN2D (cyclin dependent kinase inhibitor 2D)
- PSMD2 (proteasome 26S subunit ubiquitin receptor, non-ATPase 2)
- SPAG7 (sperm associated antigen 7)
- TMUB2 (transmembrane and ubiquitin like domain containing 2)
- CRISPLD2 (cysteine rich secretory protein LCCL domain containing 2)
- CD81 (CD81 molecule)
- NT5DC2 (5'-nucleotidase domain containing 2)
- GMPPA (GDP-mannose pyrophosphorylase A)
- CD151 (CD151 molecule (Raph blood group))
- RBM47 (RNA binding motif protein 47)
- CTSL (cathepsin L)
- VAT1 (vesicle amine transport 1)
- CCT3 (chaperonin containing TCP1 subunit 3)
- NISCH (nischarin)
- ATP6V0E1 (ATPase H+ transporting V0 subunit e1)
- HDAC1 (histone deacetylase 1)
- MAGED2 (MAGE family member D2)
- SNX17 (sorting nexin 17)
- G3BP1 (G3BP stress granule assembly factor 1)
- HEATR1 (HEAT repeat containing 1)
- ADAR (adenosine deaminase RNA specific)
- CNDP2 (carnosine dipeptidase 2)
- PSMD13 (proteasome 26S subunit, non-ATPase 13)
- TXLNA (taxilin alpha)
- CDC16 (cell division cycle 16)
